BRD-K94176593_-666_HT29_6.0_h_10.0_um
Homo sapiens, Harmonizome dataset LINCS L1000 CMAP Signatures of Differentially Expressed Genes for Small Molecules

Set type: small molecule perturbation
Association: gene-small molecule associations by differential expression of gene following small molecule perturbation
Measurement: gene expression by L1000 assay

Increased expression (17):
- ADD3 (adducin 3)
- AURKA (aurora kinase A)
- CA12 (carbonic anhydrase 12)
- CD24 (CD24 molecule)
- CFB (complement factor B)
- CHI3L1 (chitinase 3 like 1)
- CLU (clusterin)
- CXCL12 (C-X-C motif chemokine ligand 12)
- KIF20A (kinesin family member 20A)
- MXRA5 (matrix remodeling associated 5)
- NRIP1 (nuclear receptor interacting protein 1)
- PDE4DIP (phosphodiesterase 4D interacting protein)
- PRTN3 (proteinase 3)
- S100A9 (S100 calcium binding protein A9)
- SELENBP1 (selenium binding protein 1)
- SLPI (secretory leukocyte peptidase inhibitor)
- VCAM1 (vascular cell adhesion molecule 1)

Decreased expression (53):
- ABCA8 (ATP binding cassette subfamily A member 8)
- ADGRL2 (adhesion G protein-coupled receptor L2)
- AKR1B10 (aldo-keto reductase family 1 member B10)
- AMD1 (adenosylmethionine decarboxylase 1)
- BMP2 (bone morphogenetic protein 2)
- CD55 (CD55 molecule (Cromer blood group))
- CEACAM5 (CEA cell adhesion molecule 5)
- CEP15 (centrosomal protein 15)
- CIAPIN1 (cytokine induced apoptosis inhibitor 1)
- CXCL8 (C-X-C motif chemokine ligand 8)
- DUOX2 (dual oxidase 2)
- DUSP6 (dual specificity phosphatase 6)
- ENC1 (ectodermal-neural cortex 1)
- F2RL1 (F2R like trypsin receptor 1)
- FHL2 (four and a half LIM domains 2)
- FOSB (FosB proto-oncogene, AP-1 transcription factor subunit)
- FOSL1 (FOS like 1, AP-1 transcription factor subunit)
- FOXJ3 (forkhead box J3)
- GATA6 (GATA binding protein 6)
- GCNT3 (glucosaminyl (N-acetyl) transferase 3, mucin type)
- GMDS (GDP-mannose 4,6-dehydratase)
- GPX2 (glutathione peroxidase 2)
- HES1 (hes family bHLH transcription factor 1)
- HK2 (hexokinase 2)
- ID4 (inhibitor of DNA binding 4)
- IER3 (immediate early response 3)
- INPP1 (inositol polyphosphate-1-phosphatase)
- KLF10 (KLF transcription factor 10)
- KLF4 (KLF transcription factor 4)
- LDLR (low density lipoprotein receptor)
- LIF (LIF interleukin 6 family cytokine)
- LYZ (lysozyme)
- MCAM (melanoma cell adhesion molecule)
- MYC (MYC proto-oncogene, bHLH transcription factor)
- PHLDA2 (pleckstrin homology like domain family A member 2)
- PLAC8 (placenta associated 8)
- PPARG (peroxisome proliferator activated receptor gamma)
- PTGS2 (prostaglandin-endoperoxide synthase 2)
- RNPS1 (RNA binding protein with serine rich domain 1)
- S100P (S100 calcium binding protein P)
- SAMD4A (sterile alpha motif domain containing 4A)
- SERPINB1 (serpin family B member 1)
- SMAD3 (SMAD family member 3)
- SPRY2 (sprouty RTK signaling antagonist 2)
- SRC (SRC proto-oncogene, non-receptor tyrosine kinase)
- TFF1 (trefoil factor 1)
- TFRC (transferrin receptor)
- TIPARP (TCDD inducible poly(ADP-ribose) polymerase)
- TM4SF1 (transmembrane 4 L six family member 1)
- TOX3 (TOX high mobility group box family member 3)
- TSEN2 (tRNA splicing endonuclease subunit 2)
- TSPAN8 (tetraspanin 8)
- TUBB2A (tubulin beta 2A class IIa)
